Gene set: MAPKAPK5-AS1-ASO_G0234608_06-DEGs
Species: Homo sapiens
Database: Enrichr library FANTOM6 lncRNA KD DEGs
Set type: genes differentially expressed after knockdown, knockout, mutation or overexpression of the named gene
Resource: https://fantom.gsc.riken.jp/6/

Up-regulated or higher (201):
ABCA1 ACBD4 ACOT13 ACSS2 ADAMTS7P4 ADIRF ADISSP AGAP11 AGTRAP AHNAK2 AK1 ALDOC AMACR ANKRD35 ANXA3 AOX1 AP1G2 APOBEC3C AS3MT B4GALNT1 BLVRB BMP4 BOLA3-DT BORCS6 BRIX1
C11orf71 CAMK1G CASP1 CAVIN2 CCDC68 CCL26 CD163L1 CD320 CD68 CD9 CDC14A CFAP251 CHCHD10 CHST15 CKB COMTD1 COQ8A CRIP1 CRYL1 CYFIP2 DBNDD1 DDIT4L DGCR6 DHRS1 DNAAF19
DNPH1 DORIP1 DUSP4 EI24 EML2-AS1 EPS8L2 ETAA1 ETV4 EXOC8 FAHD2B FAM107A FAM187A FASN FJX1 FOXQ1 FZD1 GALNT15 GCHFR GET4 GGT1 GLIS2 GM2A GPR85 GPRC5A GPX1
HDDC3 HERPUD2-AS1 HSBP1L1 HSD3B7 HSPB2 HSPB2-C11orf52 HTATIP2 HYAL3 IFITM2 IGFBP6 IL15RA IRF2BP2 JUP KBTBD7 KHK KLF13 KRT19 KRT34 KRTAP1-5 LAGE3 LASTR LGALS3BP LGALS9 LINC00452 LINC02482
LINC02762 LINC03011 LOC375196 LOC730101 LTA4H LYPD6 MAFF MAMDC4 MAOA MAP1LC3A MAP3K7CL MAPRE2 MINCR MIR4527HG MTARC1 MVD MYORG NAA80 NABP1 NAPRT NEFH NES NME3 NOL3 NRXN2
NUDT11 OCEL1 ORAI3 OSER1-DT OSGIN1 PARD6G PHF7 PHYH PIERCE2 PLAAT3 PLCD4 PM20D2 PNPLA3 POLD4 PRRT1 PRXL2A PSG2 PSORS1C1 PTGES PYCARD RAB27B RAB29 RAB32 RAB33A RASSF7
RBM48 RENBP RETSAT RIMKLB ROBO4 ROGDI RPL13AP20 S100A3 SEC14L2 SEPTIN6 SERPINB1 SERPINB9 SFXN3 SLC16A13 SLC16A4 SLC66A3 SLC6A15 SMIM10 SNCG STAMBPL1 STEAP3 STT3A-AS1 SUGT1P3 TAF7L TCEA3
TGFBRAP1 TLR4 TM7SF2 TMEM150A TMEM154 TMEM171 TMEM255B TMTC4 TNFRSF10C TNXB TP53I3 TPD52 TRIM21 TSPAN14 TSPYL2 TTLL12 TUBB3 TXNRD2 TYMP VAMP5 YDJC ZDHHC12-DT ZNF213 ZNF23 ZNF670-ZNF695
ZNF702P

Down-regulated or lower (583):
NR2F2, ZHX1-C8orf76, PBX1, METTL15, PATJ, RYK, ASB16-AS1, EIPR1, ALS2, PPIE, KIAA1549L, TANGO6, AHI1, ATAD2B, DOCK5, DOCK2, NAB1, PARPBP, SLC38A9, CCDC57, SSBP2, PDS5A, SLC39A14, SIPA1L1, DST,
CENPP, PEAR1, ZNRF1, LINC02802, NR2F2-AS1, SMG6, NAALADL2, ABCC1, CUL9, COL5A3, CCDC102B, NNT, PTPRJ, BLTP1, POFUT1, MEIS2, STMN3, TMEM47, RAMP1, TCF12, SERPINE1, ALX3, CLK1, POLR1A, CASK,
ID4, PCDHGA11, EXOC6B, NHSL1, HRH1, SEMA3A, SCUBE3, CALD1, CNTLN, CNOT12, STT3B, GMDS, NPAT, SNAP25, CKAP5, PDSS2, NUFIP2, DYM, HOMER1, SLIT2, MAML3, ARHGEF17, NF1, TNIK, DIS3L2,
VTI1A, EIF2D, TMTC1, N4BP2L2, LINC03009, PUM3, SLC25A21, TNFRSF19, IDUA, SHLD2, TRPS1, SPOCK1, QTMAN, ZNF417, PLPP3, BLTP2, AK9, PTPRS, PCM1, FTO, RNU6-1206P, ANKH, MTCL1, PRKG1, SCFD2,
ABRAXAS2, UTRN, NDUFB3, ADAMTS3, CFAP263, SMYD3, AGPAT4, PSMD14, PCNX2, ANGPT1, GLRX3, RAB38, COMMD1, HMGA2, PRKCA, TENM2, AVL9, LPP, FGF13, GLCCI1, STK39, EXT1, FASTKD2, ROBO2, MROH8,
MIR199A2, SYNJ2BP-COX16, CNNM2, MTOR, LIMCH1, ANKAR, AAK1, LSAMP, SCD5, MAPKAPK5-AS1, MIR15B, C2CD5, CDK14, MAGI2, ZNF438, ASH1L, TNFRSF11B, NOTCH3, MYO10, CMAHP, STAG1, PLOD2, RCAN1, CCDC66, PKIG,
UACA, NRDE2, SEMA7A, SPECC1, BNC2, SLC24A1, ALG14, DOCK10, STK3, BTN2A2, AGTPBP1, MAML2, FAF1, SMARCAL1, DIAPH2, SPICE1, COPG2, MAGI3, TANC2, UVRAG, BUB1, CEP41, CACNA1A, IQCK, PDE7B,
FIP1L1, STX17, NIBAN1, SEMA3D, AP5S1, C14orf132, OPCML, SEPTIN11, SEMA5A, NUBPL, ZDHHC21, CCDC14, TCF7L2, NBAS, FER, MMADHC-DT, LOC105372522, MYO1B, PITX1-AS1, EMSY, PRKD1, RPS6KC1, NUP35, LOC105376156, CNN1,
DNAJC3, WRNIP1, HIP1, NHS, ADK, ACYP2, MMP16, SERPINB7, PBRM1, STIM1, INPP5A, NICN1, GUSBP9, KATNIP, AMPH, RIC1, ST3GAL4, RNLS, COG7, BAALC, SNX27, LOC101927480, HDAC9, NEK6, ENPP1,
TENM4, TVP23C, LIG1, NRP1, MACROD2, PRKCE, SLC4A7, SLX4IP, COL6A3, PMS2P4, NFASC, ZNF621, AGO3, PARP11, SND1, NID1, HES1, A2M, EGR1, MCU, SIAH1, RBMS3, NID2, MDFIC, R3HDM1,
SEC22A, CAMKMT, TBC1D9, BRAF, RPS4Y1, RSRC1, PTPN4, RAP2C-AS1, CPQ, FAIM2, ALCAM, SDCCAG8, DNM3, GPATCH2, IVNS1ABP, SGPL1, FBN1, ARL5AP3, BCR, IMMP2L, CDH13, NCOR1, LINC02593, TTTY14, GLI1,
PAM, HAT1, TMEM184B, ATXN1L, TP53TG1, TLE1, ELP4, UST, TBC1D19, KITLG, SLC22A4, BRD10, ATP7A, UBL7-DT, CAMK2D, SPATA6, ITGA1, TENM3, ZBTB20, ETV6, DIP2B, LPCAT3, BEND6, GPR176, CMSS1,
PTPRG-AS1, GPBP1L1, ARSI, ZNF70, VPS50, ERC1, POT1, KAT2B, FOXP1, SRGAP1, PIEZO2, KDM4C, TMEM220, TRIM33, KALRN, KLC1, ZBTB25, SLCO4A1, PTGES3L, RGS7, OFD1, RRM1, DEPDC1-AS1, RALGAPB, DPY19L1,
RANBP17, HSPA12A, EEPD1, GPR137C, ITGA10, VASN, MAP4K2, SNED1, AKAP7, RAP2A, MAP4, XRCC4, TMEM117, APOLD1, GPSM1, ST7-OT4, OSMR, BSDC1, XYLT1, ZXDC, FASTKD1, KIAA0586, VAC14, TNFAIP8, JAZF1,
MRTFA, TYW1, LRIG3, NPRL3, STXBP4, MCOLN2, CEMIP, STXBP6, RGS4, DDR2, NFXL1, NEMP2, HEPH, PRRT2, TOX, ST7-OT3, EML1, PARD3, LTBP1, MEF2C, SCRN1, FOXC1, TMEM116, CCBE1, RAD51B,
ZFP14, PTGES3L-AARSD1, ADGRL4, WDPCP, ABHD18, ZNF614, ADAM12, LARGE1, SYNJ2BP, GEM, METTL1, SLIT3, DIRAS3, KCNQ5, SESTD1, GOLIM4, CCDC171, MSX2, ADGRL1-AS1, TNC, SLC45A4, PDGFC, AVEN, SUCLG2-DT, NTM,
HDAC8, AKAP13, PIGN, ERICH1, SLC41A2, JAK2, OBI1, VEGFC, PLAGL1, ANO10, NOMO3, TTC7B, CLIP1, COA1, TMPO, VEPH1, SEPTIN2, STK33, TVP23C-CDRT4, KDM3A, GNB1, CNOT2, DNAJC1, NHSL2, CHIC1,
SLC8A1, FARS2, ZNF37BP, DCLK2, RBPMS, ATP2B4, TRMT61B, EXOC4, MAN1A2, DSTYK, PDE8A, SAMD12, CBY1, CTIF, TCF7, COL21A1, NEGR1, SIL1, CRELD1, CDK19, CSMD2, ACTG2, MBD5, NOL8, GSTCD,
TRAF3IP2-AS1, PBX3, ARSB, CCAR1, SRFBP1, SMC4, RGMA, MNAT1, PARP8, CRIM1, KLF12, MSH3, NOMO1, NEK1, COL11A1, PIR, PRIM2, PTPRK, IGF1R, GPC6, DAB1, GPHN, BAZ2B, SPHKAP, TBX2,
CDC7, RRAS, FMN2, ACVR2A, C3orf52, MAN2A2, ZNF649, LAMA2, PTPRM, TMTC3, MIPOL1, HUS1, PLPP4, NASP, FNIP2, SRBD1, ODR4, COMMD10, KCNK2, TIMM9, ACTA2, STK32B, FN1, CEP170, LIX1L-AS1,
KIF26B, EXTL2, ZDHHC14, SPATS2L, POSTN, TTI1, ROR1, MED14, AFF3, ROBO1, APLP2, MSC-AS1, CD109, SAMD11, NFIA, AIG1, EPHB2, TLK1, CHRM3, CORO2B, UXS1, ACAN, SUPT3H, USP6NL, PARVA,
LRRFIP2, UGGT2, ADAMTS12, BUD13, ASAH2B, ZNF767P, LOC102723728, MAP3K6, IRAG1, DEPDC1, SH3BGRL, BACE2, BCKDHB, GARRE1, DPP4, TRIO, TNS3, FLT1, TAGLN3, RASA4B, ASAP1, ZCCHC7, CACNA2D1, FNDC3B, PRKN,
NUDT13, L3HYPDH, ZNF554, HEATR1, PARAIL, PDCD6IP, THSD4, BRIP1, MMP3, BORCS5, USP54, BTD, NCAM2, CFAP44, KCNIP3, DPYD, DDAH1, LINC00662, PTPRN, CEROX1, MAP2K5, ZNF532, NR2F1-AS1, NTNG1, PDE6D,
TGM2, COL4A5, MAP4K4, TRPC4, STK36, PTPN14, TSPAN9, TBC1D22A
